Gene set: Hippocampus Rna-Seq Cd Gtf2I GSE127723 1
Species: Mus musculus
Database: Enrichr library RNAseq Automatic GEO Signatures Mouse
Study: GSE127723
Set type: genes differentially expressed between conditions of a GEO RNA-seq study

Up-regulated or higher (250):
Zmynd8, 2900026A02Rik, Aebp2, Smarcc2, Tmem107, Ap4m1, Arid3a, Samd4b, Pitpnb, Kcnh5, Espn, B3gat2, Phactr3, Nudc, Tex2, Nhsl2, Kmt2a, Kctd15, Ubqln4, Echdc2, Sf3a3, Als2, Exoc6b, Trim50, Zfp579,
Lyar, Egr3, Map7, Nat8f4, Hivep2, Hscb, Mdga1, Ahcy, Sstr4, Hs6st3, Myo1h, Stk10, Gm10232, RP23-296K6.1, Camkk2, Fbxo45, Pcdhga12, Rreb1, Pou3f2, Arglu1, Ash1l, Gramd1b, R3hdm2, Stc1, Ccdc149,
Stim2, Med13l, Entpd7, Pgrmc2, Klf9, Camk2n1, Kdm6b, Las1l, Ccl21f, Ccbe1, Ctnnd1, Homer2, Hivep3, Grb7, Pabpc1, Fzd10, Atmin, Foxq1, Mmaa, Zcchc14, Sipa1l3, Atg3, Senp6, Mnt, Camk1d,
Pcdha5, Itpr1, Arhgef17, Arpc5, Hrk, Dot1l, Rhot2, Foxg1, Spata31f3, Lzic, Ncbp2, Myt1l, Fam193b, Igbp1, Bcar3, Brd9, Rnf150, Ppp3ca, Zfp106, Map3k5, Iqgap2, Thsd1, Pak4, Spop, Sema3a,
Zcchc24, Rbak, Dido1, Zbtb16, Zdhhc23, Tmem108, Pou3f3, Slu7, Pkp2, Zfp704, Zfhx2, Auts2, Bcor, Eif5b, Spring1, Pakap, Supt16, Foxk1, Slc4a8, Maml2, Lsm14a, Kif22, Abhd17c, Gm2541, Zfp180,
Adcy1, Nfkbie, Myo1b, Fat4, Plekha3, Sowaha, Ap1ar, Xrcc2, Tmem132d, Hivep1, Ercc6, Tshz2, Set, Satb2, Pcdhga5, Srsf11, Slk, Sh3bp5, Gm20775, Zfp91, Bhlhe22, Msl2, Synm, Lhx9, Wipf3,
Septin3, Neurod2, Cdkl3, Matn2, Pcdha9, Dzip1, Aff1, Cyb5b, Klhl2, Pcdhga11, Arhgap11a, Usp12, Cplx2, Chrdl1, Lratd1, Galntl6, Snrpa1, Zbtb18, Bcl11b, Oxsr1, Chmp1b, Lyst, Kcnb1, Ryr1, Scrt1,
Riok3, Gsk3b, Clip1, Jmjd1c, 4933427D14Rik, Thbs4, Gm10146, Cwc22, Esyt1, Ddn, Tspan18, Git1, Doc2b, Secisbp2, Tgfa, 5730480H06Rik, Gpr161, Klhl34, Nptx1, Nkain3, Llph, Atp2b1, Adgrl2, Stx4a, Aftph,
Mpeg1, Kalrn, Osbpl3, Igf1r, Hmgn5, Camta1, Saa3, Mbd2, Cachd1, Hnrnpul2, Dhdh, Rmp64, Hdac1, Zfp462, Nav2, Hmg20a, Dab1, Prkce, Nrip1, Olfm1, Rnasel, Dll3, Ccdc85a, Gm42878, Ca11,
Csnk1e, Cracd, Ror1, Celf4, C1ra, Lrp4, Dkk3, Tub, Abl2, Msl1, Secisbp2l, Erich5, Gid4, Clmn, Trim44, Map1b, Crim1, Kcnj8, Ppm1e, Ep300, Pfdn2, Tmem38b, Zfpm1, Pxmp2, Zc3h11a

Down-regulated or lower (250):
Pcdhb3, Serpinb9, Oaz2, Rgs12, Apod, Lcat, Cd163, Ecm1, Mcts2, Abhd11, Bbln, Vdac1, Gm28635, Reln, Tango2, Sec61g, Phospho1, 6820431F20Rik, Apoo, Ankef1, Npy, Gpi1, Smoc1, Rhof, Enpp1,
Dynlt1f, Gm14295, Dmac1, Tbl2, Faap100, Tmem216, Grm8, Gm6356, Stk3, Atp5mf, Pcdhb10, Dmp1, Abca8a, Supv3l1, Atp5mc2, Dio3, Grpel1, Ptdss1, Bcl7b, Tomm34, Rit1, Gm14421, Itm2c, Il34, Stx1a,
Gabarap, Dcn, Fah, Baz1b, Scn5a, Rps13, Syt6, C1qa, Fis1, Gm7293, H2-Aa, Snurf, Txndc11, Fcrl2, Nnat, Gaa, Ppp1ca, Rnf114, Trhr, D7Ertd443e, Gtf2ird1, Tufm, Cd151, Mettl27, Lag3,
Col12a1, Gm10327, Rhbdf1, Ahcyl, Gtf2i, Pcdhb2, Pcdha8, Rarres2, Man2b2, Dusp14, C2cd4c, Cops9, Tubb4b, Slc32a1, Ints4, Lipg, Galt, Pola2, Rpl41, Akr1b10, Pold4, Pnoc, Eno2, Glcci1, Dbndd1,
Klf2, Pgm2, Cdc14b, 2610005L07Rik, Atic, Txn2, Zfp248, Ap4b1, Adissp, Scamp5, Ndp, Eno1, Htr3a, AW551984, Cers1, Chrna1, H2bc27, Ppm1d, Acot7, Nagk, Wdr24, Ganab, Gm6483, Zfp108, Olfml3,
Rtl8a, Lgals1, Foxred1, Rfc2, Gprasp3, Minar2, Atp6v0b, Tm2d2, Ap1s1, Ap5b1, Ecel1, Lta4h, Eif4h, Rpl10a, Tuba1b, Cd81, Cisd1, Smim20, Aldoa, Ndufa3, Eno1b, BC029214, Map1lc3a, Fdps, Mpp1,
Rpl28, H2ac4, Fzd9, Gapdh, Stab1, Phpt1, Rps23, Sdhaf1, Gss, As3mt, Gm15542, Tmem256, Gm21769, Siglec1, Clip2, Limk1, 1810010H24Rik, Arhgap15, Cyb5r1, Rps28, Cisd3, Zcchc12, Jag1, Zfp873, Ntsr2,
Pisd-ps1, Sdhd, Polr3g, Nlrp5-ps, Resp18, Psmb1, Hyal2, Tuba1a, Crispld1, Gm9517, Mmp17, Znhit1, Cstb, Tuba8, Cmtm5, Commd6, Capns1, Trpv2, Prmt7, Tmem97, Dnajc30, Heph, Gimap6, Ndufa7, Rpl23a,
Mtrf1, Grb10, Chchd10, Lrrc41, Rab3b, Lpcat2, Vps37d, Aldh3a2, Prdx2, H2ac8, Gm3436, H2bc15, Sec24d, H2bc13, Atp6v0a1, Ly6e, Syt9, Sco2, Gm14584, Pym1, Gm4724, Gm42791, Nmb, Pde5a, Atp6v1f,
Hint1, Mettl5, Atp6v0d1, Bud23, Cox6b1, Syna, Slc37a4, Ckmt1, Eln, Vtn, Pomgnt2, Megf11, Npepl1, Gm14296, Pafah1b3, Fggy, Pgap4, Zfp157, Ntaq1, Bace2, Atp6ap1, Thbs2, AC149090.1, AI987944, Ctsf
